Set: CRCGN015_MCF10A_48H:B14
Species: Homo sapiens
Database: Harmonizome dataset Carcinogenome Chemical Perturbation Carcinogenicity Signatures
Description: hp163 perturbation at 48 h in MCF10A (Carcinogenome)
Set type: small molecule perturbation
Association: gene-small molecule perturbation associations by differential expression of gene following small molecule perturbation
Measurement: gene expression by L1000 assay

Increased expression (3):
SSBP2 HBA1 ZNF589

Decreased expression (10):
- CD58 (CD58 molecule)
- MACF1 (microtubule actin crosslinking factor 1)
- IGFBP7 (insulin like growth factor binding protein 7)
- STAT1 (signal transducer and activator of transcription 1)
- NFE2L2 (NFE2 like bZIP transcription factor 2)
- HPRT1 (hypoxanthine phosphoribosyltransferase 1)
- TM9SF3 (transmembrane 9 superfamily member 3)
- SKIC8 (SKI8 subunit of superkiller complex)
- MPST (mercaptopyruvate sulfurtransferase)
- RALGDS (ral guanine nucleotide dissociation stimulator)
